Organism: Homo sapiens
Source: KnockTF
Method: differential expression after knockdown or knockout of a transcription factor or cofactor; direction is not given

Most changed genes, in the source's order (500):
TFEC, ETS1, DNAH6, MUC17, TCL6, LOC100240735, CFAP92, LAMC2, PAX5, SPOCK1, SAG, SCHIP1, FRMD4B, ZFP28, SLC16A10, PLD5, DCLK1, SVOPL, DCC, ENOX1, USH2A, PAQR5, PCDH10, GRAMD1B, RAX,
ZBTB7C, SEMA3E, RYR2, PSG4, ATP6V1G2, CACNG7, GSTM5, LMCD1, ZNF781, CHRFAM7A, NRXN3, HES7, TRPM3, ZNF827, GASK1B, RASGRF1, ACSS3, SHROOM2, TMEM105, ARHGEF15, ADCY2, MAP2, PERP, EPB41L4A, PTPRK,
ELAVL4, LMO3, NAALADL2, KCNQ2, SHROOM3, LRRC19, TMEM213, GEM, PHEX, CD247, CCT8L2, NUAK1, NPHP1, PRTG, PSORS1C1, CD244, MYOZ3, GLOD5, PRKCH, CALCRL, SYN2, RAET1E, TTC16, CNTNAP2, PLA2G2A,
FZD3, B3GAT1, SPAG17, KLRG2, BMP7, LZTS1, GRHL2, F13A1, CDH13, ALOX15, TNFSF15, FRG2B, CYP4F2, ADORA1, ARHGEF4, HSD3B1, AMOTL2, RASD2, STEAP2, CTNNA3, TMEM150C, OSCP1, CTRC, ETNK2, LSP1,
MED12L, CELA2A, C6, FGF12, LCN15, FAM9C, OR6M1, MRGPRG, GPHA2, RNASE4, JAG1, VWF, VIPR1, BCL11A, PARVG, NOVA1, DPYSL5, RHBDL2, INAVA, NPR1, PCSK1, ZHX2, FUT7, GPC6, POU5F2,
LOC375196, CYP4X1, PKD1L2, MTUS2, CPM, MMRN1, FBN2, SCN1A, DIP2C, NPAS3, SELL, INPP4B, PATJ, ATP8B1, C1orf210, LHX1, SLIT2, NRCAM, CFAP96, ZBTB32, HAL, PTK6, GBP1, SMAD9, MAGEA10,
KDR, ME3, CDH12, NDST3, HSF5, SOX11, CHST13, PCLO, HLA-DOA, LRRC10B, TNS4, SOX7, LDB3, ZMYND15, LRMDA, FCGR3B, TMEM132B, PCDH7, MDFI, SFTPB, CCN6, SLC13A5, ALDH3A2, ASB2, ARMCX4,
VSX1, HSD17B3, GFAP, MYPN, CA10, PPP1R9A, B3GALT2, HDX, OR51Q1, PARM1, DMRT2, CD34, CD163, ERBB4, RGS6, ATL1, PSG2, FER1L5, PCDHA10, SPON1, NEFL, SLC9A9, TCEAL7, SYCE1L, DYDC2,
DPEP1, PDGFRA, SGCB, ACOT1, GJA4, MMEL1, FCRL6, EPHA10, SLC36A2, TTC23L, ANTXRL, RBFOX1, MYOF, PNPLA1, CACNB4, MCF2L, EFEMP1, OIT3, MAPK4, SLA, GSG1L, FHOD3, EYS, SEMA3D, STYXL2,
LOC100130950, GNLY, PROM2, FGF8, GPR62, FOXL1, CAPN8, S100A14, H4C12, LY6G6D, CDKL1, HEATR4, TG, TRPM5, DHRS9, ZNF532, SULT2A1, SLC4A9, CPN1, HCST, MYCN, SYCP3, GRIK4, TMC2, GFRA1,
ABCA9, PEX11A, SH2D1A, CCIN, SULF2, LPA, RAET1K, SBF1P1, POLR2J2, H4C4, GHRL, RGS11, PGLYRP2, AIM2, EVC, LENEP, HEG1, FBXO16, GABRG2, NHSL1, PRDM16, CNTN5, LAIR1, FAM111B, ZIM2,
TNFSF8, RNLS, C10orf105, TRPV3, PCBP3, CCL26, LPAR6, ADAMTS12, NT5C1B, NOXO1, ZNF682, ARID3C, GJC3, TULP2, DSCR10, LOC440700, TREM1, NPM2, MGLL, OPRM1, ABCG2, FBLIM1, ACKR5, HDAC9, HRCT1,
SACK1E, SAMD13, FGFR2, TBX5, CPE, PLA2G4A, PPFIA2, TNFRSF11A, CD96, GPR155, OR9Q1, CYP4F3, PCDHAC2, CLDN14, PPARG, MAEL, SAMD12, ZNF556, CYP17A1, DLX6, DNAH9, MSH4, SEZ6L, SALL4, KLHL4,
ZNF423, PPARGC1A, TFCP2L1, PADI2, RGS4, PLEKHG1, HAVCR2, BLK, RNF144B, C1QL2, SLC16A2, SYT8, PLA2R1, LRGUK, NPTX1, AMZ1, ARSI, NHS, KRT77, IL1RAP, CGB7, ECT2L, DBIL5P2, LRRTM1, GNRH2,
NRXN1, SYTL2, C1QTNF1, FRMD3, KRT17, NKG7, PRODH, TTLL10, SYTL5, LINC02908, TNFSF12-TNFSF13, RHEX, KCNQ1, FAM171B, CDYL2, GJB3, KCNMB2, ACSBG2, LOC148709, LOC100131496, RAPH1, TRPV4, PACRG, CTLA4, RBMXL2,
CLLU1, ATXN1, IL1B, POU5F1P4, GPM6B, ACSM2B, ERMN, SDK1, MS4A2, BDH1, PLXDC1, TMEM151A, OR52B2, HAVCR1, IGFBP5, SCARNA16, S100A3, ARX, SLC12A3, MMP9, DDX25, UST, TLX2, PLA2G2D, GDPD2,
TNS3, HUNK, WNT3A, B3GNT7, NLRP3, PM20D1, SLC6A20, GRM5, PTCRA, PODN, IRX3, RD3, GRIN3A, LTA, PRODH2, GPR137B, ZNF415, CD300A, TBX15, GGTLC2, PBX3, KAAG1, TFF1, TIGD4, DNAJB13,
TMEM278, NAV2, GCK, TMPRSS3, F2RL2, DACT1, SDR9C7, IGDCC3, UGT1A7, FAM151B, GNAO1, CKAP4, MEGF11, RAPSN, DTX3, RBPJL, KCNMB4, DENND2A, KLK8, CLSTN2, PLAC8L1, TEX14, HOXA1, NID1, FMN2,
OLFML2B, DNAI2, GAS1, ST6GALNAC2, TNNC1, CYP46A1, FBXW10B, MIR9-1HG, OR7A17, CCNP, KCTD1, IQCF3, FHL1, JAML, FCER1G, NIBAN3, SIGLEC9, KNDC1, MIR17HG, CRYBA4, TNFSF12, VCAN, FAP, EPB41L3, IL21R,
FCER2, CCKBR, SLC26A8, WNT5A, MUC5B, STEAP4, CDO1, MTTP, ADAMTS17, GREB1L, ZNF385B, LPP, LRRC4C, TEKT5, TMPRSS11D, SLC5A10, MAGED4, AZGP1, MNDA, LRTM2, AQP2, GSDMA, AR, DCLK2, SGCD

Perturbed factor: ATF3 (DataSet_02_54)
